Gene list: LJP008 HA1E 24H-AGK-2-3.33
Species: Homo sapiens
Database: Enrichr library LINCS L1000 Chem Pert
Set type: genes differentially expressed after treatment with a drug or compound
Resource: https://clue.io/

Up-regulated or higher (43):
FCER1A, SCRG1, LAPTM5, ISG15, SDC1, A2M, DARS1, MX1, UBN1, LRIG1, IL1R1, NT5E, TIMP3, BPTF, PAEP, CD9, RGCC, VPS28, CIT, MALL, IGFBP5, DFFA, SRRM2, CTSZ, PLPP3,
GABRP, H2BC8, CLDN3, SULF1, IL1R2, GSN, CHST15, ZSCAN18, CAMK2N1, BMP2, PTGS1, RAB40B, GAGE3, MTDH, H4C3, FOXO1, IQGAP1, MAOB

Down-regulated or lower (37):
EIF5A, FABP7, CXCL12, NEFL, BEX1, RAD51C, ARHGEF3, CDH2, CDKN3, CHRDL1, NR3C1, ABLIM1, PMP22, GMDS, MBD2, CFLAR, CCL2, HOPX, TBX2, TFF1, RGS4, MEIS1, TRD, GPC3, GAS1,
ANXA2, DYNLT3, NR2F1, TRIB2, GALNT7, CD36, SPINK2, CST7, TIPARP, WT1, CCNB1, PIN1
